# GSE189219_0_v_1_dextran_mouse

Organism: Mus musculus (genes given as human orthologs)
Source: Harmonizome dataset RummaGEO Drug Perturbation Signatures
Set type: drug perturbation
Association: gene-drug perturbation associations by differential expression of gene following drug perturbation
Measurement: gene expression by RNA-seq

terminal ileum wt strain il17rafl/fl atoh1 cre age 6 weeks murine small intestinal vs terminal ileum ko strain il17rafl/fl atoh1 cre+ age 6 weeks murine small intestinal (RummaGEO, )

Increased expression (37):
BEND3, BLOC1S3, C8orf33, CACNB2, CCDC60, CD37, CEP89, CRCP, CSPG4, DMAP1, EVL, FZD4, HLX, HPS4, HS1BP3, IGHMBP2, KBTBD3, KNSTRN, MED7, MRPL3, MRPS25, NAPA, P4HA3, PITPNM2, RASA4,
RIPK3, SBK1, SCLY, SLC39A3, SPOCK2, SYT1, TPPP, USP21, YRDC, ZFP90, ZMAT1, ZNG1A

Decreased expression (36):
ADGRG6 ALDH9A1 BMP2 C11orf52 CDC7 CSPG5 CTR9 DCUN1D2 DHODH EFNA1 FKRP GNL2 GREM2 H2AC4 HSD17B10 KLHL11 LSAMP LSM14B LSM4 MRRF MTHFD1L NKX1-2 NUP133 OR5I1 PCGF2
POP5 PRR5 RCAN3 RP9 TCHP TMEM65 TRIM50 VWCE WDR6 ZBTB47 ZNF25

Study: GSE189219
Link: https://rummageo.com/term-search?q=GSE189219
